# Genes Down-Regulated In WT Treated With PLX3397 Vs Control GSE136158

Organism: Mus musculus
Source: Enrichr library HDSigDB Mouse 2021
Set type: gene signatures collected for Huntington's disease research
Resource: https://www.hdinhd.org/

Genes (1531):
Fem1c, Cntnap3, Tasor2, Smg1, Lsamp, Jam2, Lpp, Samtor, Snx13, Tmem170b, Bptf, Kmt5b, Elavl2, Phc3, Magi3, Rap1a, Apbb1ip, Nusap1, Polr3f, Ppm1k, Tlr2, Kdm5a, Crim1, Rrm2b, Atad2b,
Enah, Reep3, Eps15, Srsf10, Cfl2, Rasal2, Hexb, Taf1, Ssh2, N4bp2l2, Pkn2, Trdmt1, Fam91a1, Ppp2r3a, Prkg2, Ubxn7, Osbpl8, Zfx, Pura, Elfn1, Neurl3, Trpm7, Pde11a, Slc36a4, Samd12,
Mtss2, Drc8, Slc4a10, Ahcyl2, Sec24a, Nynrin, Susd3, Fubp1, Vwa5b1, Mob3b, Taok1, Bbx, Mtcl3, Mbtd1, Crb1, Creb1, Erbin, Gabrb1, Lhx1, Akap6, Eml6, Dop1a, Ecm2, Rsbn1l, Rasa2,
Mkln1, Pikfyve, Ift80, Tmf1, Kcnt2, Tcf7l2, Pgap1, Nhs, Trpm8, Nova1, Nxt2, Exph5, Ccser2, N4bp2, Slc26a11, Steap2, Ncaph, Pclo, Atp11b, Mr1, Fbxo48, Wdfy2, Svip, Plagl1, Kpna4,
Fermt3, Ntn1, Hhip, Purb, Pln, Tlr3, Cacnb4, Mtcl2, Hcn4, Nktr, Polk, Fam169a, Cecr2, Traf3ip3, Plxna1, Elf4, Ino80d, Alox5ap, Lag3, Lifr, Nphp3, Dnajc13, Edem3, Yipf6, Klhl24,
Ptchd1, Adamts15, Rbm41, Ncapd3, Cd180, Diaph2, Setx, Appbp2, Lin9, Rfx7, Lonrf3, mt-Nd5, Prpf4b, Sh3d19, Lnpk, Rspry1, Kmt2a, C1qa, Frmpd4, Dzank1, Map3k1, Gpr34, Fign, Sass6, Rel,
Cdh12, Hpgds, Birc6, Zbtb1, Cd2ap, Cx3cr1, Sp4, Vps13a, Zyg11b, Rdx, Gal3st4, Tead1, Dennd1c, Ccdc50, Socs6, Prex2, Pign, Pycard, Tmtc2, Braf, Hdac9, Ppp2r5e, Fnip1, Ccdc171, Ankib1,
Hapln1, Lhx9, Dnajc3, Sppl2a, Scn1a, Atf2, Cep162, Akap13, Rac2, Btbd3, Traf3, Atp13a4, Tcf12, Lypla1, Zbtb33, Ano4, Ncoa7, Tbc1d12, Senp7, Mynn, Arhgef26, Inpp5d, Hipk3, Nedd1, Adam12,
Arhgap9, mt-Nd4, Frmpd1, Zmym4, Lcp1, Gfpt1, Zfc3h1, Vezf1, Hook1, Ptgs1, Ntng1, Scyl2, Igsf1, Prrg1, Fsd1l, Klhl11, Nyap2, Chml, Mrc1, Gcfc2, Nudt12, Shank1, Primpol, Syt10, Arhgef6,
Gmps, Rbm15, Opcml, Rsph4a, Kcna3, Calcrl, Yy1, Il1rap, Arhgap45, Uhmk1, Xylt1, Xpo1, Glp1r, Zkscan3, Dicer1, Tgfbr1, Bmpr1a, Zbtb26, Luc7l2, Xrn1, Adora3, Ugdh, Npat, Dse, Csgalnact2,
Sos1, Havcr2, Pdlim5, Pcdh10, Cdkl5, Fcho2, Fam120c, Ranbp3l, Clock, Oprm1, Pcgf5, Ppp1r3b, Cilk1, Dnah6, Unc13c, Slc35a3, Rps6ka1, Agt, Rab39b, Rhobtb3, Smim17, Map3k2, Rsf1, Etv1, Trappc8,
Med12l, Fam76b, Capn3, Golim4, Pappa, Lmbrd2, Epm2aip1, Helz, Nr1d2, Shprh, Maf, Pou2f1, Ide, Cd74, Dpf3, Chd9, Reps2, Chd6, Scn3a, Fes, Fgd2, Alg10, Bin2, Pcm1, Stard9,
Epha3, Lrp8, Itga4, Gmfg, Myo7a, Nup160, Wapl, Mbtps2, Rcor3, Dr1, Alg6, Tulp4, Srrm1, Agps, Relch, Agl, Bpnt2, Adgrv1, Gpr183, Tasor, Adam22, Slc9a7, Was, Sh3glb1, St8sia4,
Dock2, Vps13c, Ccdc88b, Fgd4, Atp7a, Itpr2, Kdm6a, Fam135b, Aldh1l2, mt-Nd4l, Dennd4a, Zfhx4, Ptpn18, Thsd7a, Abca1, Gpr50, Vsir, Plekhd1, Psd2, Dnah5, Gulp1, B3galt1, Flvcr1, Ppfibp1, Hcls1,
Susd5, Arap2, Syk, Rims2, Shtn1, Csmd3, Ebf3, Usf3, Kif21a, Lyn, Cdc27, Slc15a3, Stag1, Chuk, Armh4, Pros1, Cep68, Cdc14b, Cpeb2, Scai, Zbtb20, Abcb7, P3h2, Gucy1a2, Cwf19l2,
Dipk2a, Gdap1, Card9, B3gnt5, Fstl5, Igdcc4, Ncoa2, Setd7, Slc6a11, Bmpr1b, Pld4, Il13ra1, Dnajb14, Rab30, C1galt1, Mims1, Hpgd, Ryr2, Cert1, Kcnj16, Olfm3, Ikzf2, Klhl28, Slc5a3, Rassf9,
Dis3, Slamf9, Atp13a3, Ddhd1, Npas3, Cyth4, Tnfaip8, Trim33, Sike1, Dock10, Ppargc1a, Kcnj5, Vstm2a, Slc11a1, Hacd4, Etnk1, Patj, Lcp2, Ccdc85a, Zdhhc15, Ptpn4, Prkx, Klhl15, Adnp, Insyn2b,
Alpk1, Ngfr, Kcnj10, Itgam, Mtm1, Wnk3, Foxn3, Evi5, Esrrg, Dennd5b, Xk, Cdh7, Usp6nl, Atxn7, Asah2, P2ry13, Fam199x, Ptpn6, Nqo2, Tnrc6b, Pds5b, Rab11fip2, Myo9a, C3ar1, Gpr101,
Cav2, Pou6f2, Csf3r, Nvl, Rapgef6, Parvg, Lair1, Socs4, Pank1, Fzd3, Ankrd34b, Lats1, Mgat4a, Tia1, Camsap2, Scn9a, Pdzd8, Sema6a, Slc12a2, Ccdc158, Tsc22d2, Zc3h12b, Rfx3, Prpf40a, Chd7,
Mycbp2, Rc3h2, Ggps1, Tspan2, Lin7a, Ndnf, Casr, Stam, Parvb, Ercc6l2, Ccdc186, Elac1, Btaf1, Wars2, Necab1, Pik3cg, Shld2, Edil3, Tial1, Abi3, Mib1, Hipk2, Cdk13, Hectd1, Ikzf5,
Rnpc3, Ccr5, Ccdc141, Adrb2, Ints6, Galnt13, Arhgap30, Cfap44, Mob1b, Hint3, Lactb2, Grpr, Bmf, Ccp110, Slc4a4, Vav1, Spag17, Pwwp3b, Gclm, Hk3, Mdn1, Ncf2, Gria2, Rock1, Akap9,
Kif24, Slc2a5, Crebzf, Lrrc25, Iqsec3, Dsc3, Zbtb37, Phf6, Rest, Hecw1, Atm, Lrrc7, Wrn, Zc3h12c, Shoc2, Cast, Ccnt1, Sacm1l, Lcor, Xiap, Tmem245, Map2, Tm6sf1, Slc4a7, Rorb,
Fchsd2, Spag1, Themis2, Dst, Lingo2, Csde1, Thap12, Ncf1, Krit1, Pde3b, Nadk2, Togaram1, Kbtbd7, Lpcat2, Nectin3, Wwp1, Son, Plag1, Hectd2, Rnf217, Ubr3, Nexmif, Usp29, Prdm11, Mysm1,
Alms1, Zkscan1, Lrrc75b, P2ry6, Arid5b, Pik3r1, Bach1, Noc3l, Yes1, Nbeal1, Unc80, Hykk, Ints6l, Tmem33, Samsn1, Zkscan8, Stxbp6, Lysmd3, Gabrb2, Tmem132c, Arid4b, Rbms3, Cerk, Tmem273, Kantr,
Btk, Gnai1, Prps2, Tnfaip8l2, Abhd13, Lrguk, Aff2, Tanc2, Aqp4, Stag2, Zbtb7c, P2ry1, Ralgapa1, Ccr6, Ctss, Cfhr4, Ssr1, Ank3, Cklf, Phactr2, Jmjd1c, Wnt5a, Gngt2, Pias1, Zranb2,
Cd300a, Tmem229a, Zmym2, Asxl2, Shisal1, Rictor, Galnt7, Cdk6, Naaladl2, Cdc37l1, Ro60, Abhd18, Slc44a5, Clmn, Pan3, C1qb, Thoc2l, Larp4, Nrxn1, Ulk2, Ate1, Fat3, Tnrc6a, Slc8a1, Kcnk6,
Lrig2, Dlg5, Fam135a, Pm20d1, Gtf2a1, Fyco1, Abca5, Lrch1, Ly86, Rps6ka6, Emb, Marchf7, Nufip2, Ap4e1, Stxbp5, Crebrf, Slc38a9, Sgcd, Ppp1r18, Mars2, G2e3, Ank2, Erbb4, Dbt, Fmr1,
Mdga2, Nipbl, Scaf11, Pum2, Pitpnm3, Fat4, Itgav, Ptprd, Ankrd17, Pcdh17, Pcdh19, Slitrk6, Arl5b, Ncam2, Plcb4, Gpr17, Nav3, Itgb8, Trim56, Csf1r, Sox4, Npsr1, Klf7, Heca, Man2a1,
Cttnbp2nl, Epb41l2, Hook3, Lrrtm2, Nlgn1, Pon3, Pde3a, Ankrd10, Tmem65, Sting1, Slc1a3, Abca9, Ncapg2, Ermn, Cd84, Cacna2d1, Sdhaf3, Lats2, Plxdc2, Tlr7, Homer2, Tnr, Xpo4, Bmp2k, Unc93b1,
Rasal3, Zmym6, Isoc1, Prrx1, Itgb2l, Hcrtr2, Lgr4, Tent5c, Ndst4, Atp11c, Lancl3, Pde1c, Sema3c, Unc5d, Sema6d, Suco, Cplane1, Tnpo1, Etnppl, Slc4a8, Galc, Srsf1, Gna15, Zdhhc21, Zfp91,
Pik3r3, Fcgr2b, Kcnn3, Gcnt1, Enpp6, Dscam, Ctdspl2, Frmpd3, Dpyd, Snap23, Plekha1, Selenot, Ric1, Bdp1, Uprt, Gsap, Ubr5, Plekhg1, Synj1, Spi1, Heph, Il16, Pds5a, Slitrk4, Wsb1,
Fam13c, Ncf4, Kdm7a, Tceanc, Rsbn1, Gcnt4, Prox1, Msi2, Rab27b, Prkaa2, Samd5, Cggbp1, Kcnd3, Mlxipl, Zfr, Cdc73, Zbtb38, Kif16b, Prkar2a, Usp24, Nsd1, Phlpp2, Rev3l, Vamp1, Nek1,
Ubn2, Nsd2, Dnm3, Cd86, Tenm1, Ano5, Grin3a, Chic1, Kcnq3, Wdr26, Adgrg2, Mfap3l, Sowahc, St18, Kctd12, Parva, Mturn, Sipa1l2, Ranbp2, Ptprc, Map3k19, Lrrc9, Spast, Mob1a, St8sia1,
Tafa2, Ammecr1, Bmi1, Nampt, Spag9, Zeb2, Strn3, Abhd3, Abca6, Csnk1g3, St8sia6, Trim67, Clasp2, Nkain3, Tmem106b, Ptchd4, Ttll7, Fundc1, Nebl, Fmnl2, Acan, Gspt1, Tmx3, Negr1, Usp32,
Nab1, Usp40, Yod1, Arl5a, Il10ra, Prune2, Ccng1, Dmrta1, Olfml3, Mospd2, Myo5a, Ap5m1, Zfhx3, Nrip3, Nkap, Appl1, Csf2rb2, Itga6, Ecpas, Trpc5, Parp8, Esrrb, Ttn, Slc17a6, Mosmo,
Lin7c, Kdm5d, Vldlr, Tbc1d1, Mctp2, Ccl28, Lims1, Slk, L2hgdh, Cdc14a, Kcng4, Egfr, Uevld, Cdk14, Prkd3, Mier1, Selenop, Sytl5, Plxnc1, Gdf11, Adap2, Stk10, Cdh6, Srsf12, Gnaq,
Cd164, Ythdc2, Slc7a11, Il1a, Slain2, Rab3il1, Npy2r, Dok6, Tent4b, Ogt, Rap2c, Mcf2, Kbtbd8, Abcc3, Siah3, Spty2d1, Hdx, Ddx6, Eif5a2, Rpgrip1l, Synm, Arid2, Il1rl2, Paqr3, Gad2,
Carnmt1, Klhl4, Manea, Robo1, Samd8, Il1rapl1, Cbx5, Ptafr, Dmxl2, Smad9, Slc15a2, Nfam1, Tlr1, Rgs22, Mindy2, Sepsecs, Kif5b, Mpdz, Plau, Sall1, Daam1, Adamts6, Sos2, Gabrg1, Slc35f1,
Dchs2, Rassf4, Phf20, Maml2, Tnfrsf8, Adarb2, Mtdh, Kank1, Ccnt2, Pcdh7, Eya4, Iws1, Zbtb41, Fli1, Rp2, Ids, Ankrd44, Zscan29, Fpgt, Sparc, Clec5a, Zfyve16, Arhgap11a, Slc25a36, Igsf6,
Gca, Ccdc71l, Csrnp3, Vash2, Nalcn, Eps8, Grm5, Adgre1, Kcnma1, Cflar, Mtx3, Cracd, Pbrm1, Pdgfd, Nr2f2, Cntnap2, Minar1, Spata1, Sycp1, C1qc, Sp3, Chd1, Ythdf3, Atad5, Xkr4,
Irs1, Nlrp3, Rab9b, F13a1, Greb1l, Ppip5k2, Chd2, Stab1, Eif1ax, Acap2, Lrp1b, Uggt2, Syne2, Nek7, Cxadr, Klhl34, Krcc1, Usp9x, Rgs17, Ednrb, Tnik, Fndc3a, Mttp, Pcdh11x, Ago3,
Pld1, Tlr4, Pou3f2, Adcy7, Chm, Ankfn1, Tmc7, Cntn3, Tjp1, Osbpl6, Syt14, Nbea, Galnt2, Vps13b, Zpbp, Zkscan2, Erich3, Dgkk, Pdgfra, Mtcp1, Atp8a2, Sesn3, Slc38a1, Snx18, Tram1,
Zic1, Prkaa1, Mtss1, Wipf1, Ep300, Sash3, Plcl1, Rbm27, Ptbp2, Efna5, Gxylt1, Nrxn3, Slc30a7, Mblac2, Gpr137c, Gprin2, Grin2a, Unc5c, Prr14l, Arhgap5, Ubr1, Dnai4, Nin, Trpm3, Cd14,
Slco2b1, Erap1, Grin2b, Macf1, Uvssa, Col27a1, B4galt6, Bmpr2, Plek, Slc25a40, Uba6, Scn7a, Kctd16, Tgfb1, Ankrd28, Glra1, Zbtb6, Xpr1, Slc5a7, Arfgef3, Znrf2, Htr2c, Gldn, Vcan, Wnk1,
Hcfc2, Myt1, Ptprg, Hk2, Rufy2, Eif5, Pcdh9, Adgrl3, Chn2, Rif1, Cd48, Tet1, Zeb1, Rc3h1, Exoc5, Arsk, Cysltr1, Tyrobp, Cmtm7, Phf10, Klf12, Cckar, Rora, Nefh, Raph1,
Il21r, Mlph, Sox6, Acbd5, Elmod2, Cdc42bpa, Amer2, Snrnp48, Eea1, Hspa13, Elk4, Shisa6, Abhd17b, Igf1, Ncor1, Peg3, Pank3, Bcat1, Dpy19l4, Phldb2, Sfmbt2, Tbxas1, Nrip1, Dnah12, Phtf2,
Inpp4b, Phkb, Mta3, Ttc28, Lacc1, Hus1, Nf1, Kansl1l, Kras, Dennd1b, Ddx3y, Dock8, Sfmbt1, Gjc3, Selplg, Tbc1d32, Tcp11l1, Lat2, Pggt1b, Fam149a, Gng12, Avl9, Tmtc3, Dcp2, Frmd4a,
Ptbp3, Tlr9, Ptprz1, Kctd9, Miga1, Kmt2c, Sorcs1, Ccbe1, Trps1, Ptprt, Slamf8, Cask, Sema3d, Vcpip1, Ifit2, Fbxo30, Arhgap6, Cpsf6, Rab3c, Mbnl1, Gabrg3, Ank1, Runx1, Arl11, Atad1,
Cobll1, Trip12, Rbl1, Snx20, Bche, Rab8b, Cd37, Magt1, Dgkh, Pik3ap1, Sphkap, Sav1, Pfpl, Kat6b, Dclre1c, Ccdc82, Trh, Dab2, Pcdh18, Il7r, Flrt2, Med13, Cd53, Stox2, Tet2,
Itch, Cbfb, Cep85l, Six4, Arhgap24, Ubxn2a, Gria4, Sntb1, Rpl26, Lyst, Btbd7, Myo1f, Acadsb, mt-Nd2, Usp45, Trem2, Pag1, Cstf2, Cadps, Hif1a, Ccne2, Rassf8, Shc4, Gykl1, Pi15,
Ston2, Adam10, Eif2ak2, Ash1l, Zbtb11, Acsl6, Cpne3, Prrg4, Stxbp5l, Pdik1l, Dzip3, Cadm2, Dock7, Ttbk2, Alkbh8, Ctsc, Epb41l4b, mt-Atp8, P2ry12, Prkdc, Rsrc1, Otud4, Crybb1, Malt1, Tmem47,
Dcc, Zdbf2, Meg3, Secisbp2l, Dmd, Klhl7, Map3k9, Mettl4, Naalad2, Onecut2, Brwd1, Akap11, Pygo1, Cnot6, Trim2, Apba1, Hmcn1, Ddx3x, Tmem119, Tgs1, Cntn1, Ubap1l, Jmy, Cmtm6, Mylip,
Nckap5, Sbf2, Slc6a15, Ccdc15, Irf5, Atxn3, Pak3, Dennd4c, Mbnl2, Man1a2, Fmn1, Taf2, Ptar1, Gabra1, Map3k15, Clcn5, Acvr2a, Frem3, Tnks, Myo6, Ireb2, Rlim, Dync2h1, Ints2, Kmt2e,
Luzp2, Map1b, Tmem178b, Camta1, Megf9, Cd33, Bri3bp, Rabgap1l, Lnpep, Rhoh, Ttpa, Amotl1, Zdhhc20, Mipol1, Carf, Arhgap42, Plcg2, Cc2d2a, Adamts20, Msl2, Plch1, Zbtb44, Dpp10, Baz2b, Hspa4l,
Scml2, Setbp1, Kat6a, Col25a1, Fam13a, Col19a1, Ice2, Hgf, Slf2, Cd300lf, Mdm4, Chpt1, Nap1l3, Styx, Golm1, Mcc, Cmtm4, Rb1, Agfg1, Nipa1, Kndc1, Lrch3, Fancm, Syncrip, Dusp11,
Alox5, Rasa4, Ltn1, Syt4, Ankhd1, Prrc2c, Cald1, Hsdl2, Gas2l3, Cpeb3, Ube3a, Cep135, Nckap1l, Kcnb2, Spopl, Elapor2, Ttc39b, Rab37, Brwd3, Usp34, Adra1a, Tm9sf3, Vma21, Cnot6l, Ocrl,
Cep170, Vps54, Fam13b, Pcdhga11, Ticam2, Laptm5, Zdhhc17, Plcxd2, Gja1, Pcdh20, Slc16a14, Ankrd26, Marchf1, Nr3c1, Slc26a2, Stk32b, Slc1a2, Cxxc4, Wdfy4, Pde4d, Sp110, Aff4, Asxl3, Plxna4, Kcnk10,
Rubcnl, Usp25, Acsl4, Prkg1, Grip1, Cd38, Ildr2, Tshz2, Col11a1, Hck, Trim23, Cntn4, Mga, Gabpa, Far1, Phip, Camk2d, Lrch2, Mybl1, Usp53, Lin54, Lin28b, Sestd1, Lhfpl3, Zc3h6,
Sema5a, Ppm1l, Ranbp6, Neu4, Armcx4, Pik3c2g, Arl13b, Prkca, Lcorl, Tifab, Acer3, Slit2, Dcaf17, Tnfrsf13b, Fcer1g, Mid2, Tmem255a, Cpeb4, Uty, Tmem100, Itga1, Atrx, Cul4b, Cep97, Slc29a3,
Nrp2, Arhgap12, Cep350, Tmod2, Nhsl1, Slc16a7, Chrm2, Gls, Trip11, Pcdh15, Scn2a, Elf1, Nfat5, Cep192, Rasgrp3, Sh3bgrl, Wdr44, Stx17, Ankrd34c, Tpmt, Tenm2, Qser1, Itpripl2, Usp8, Acbd3,
Vipr2, Sacs, Runx1t1, Col15a1, Gprasp3, Synj2bp, Apc, Ylpm1, Cmklr1, Pik3c2a, Fgd6, Psd3, Dmxl1, Lrrc58, Tnfrsf1b, Agbl3, Sntg1, Tril, Gucy2f, Lpgat1, Slpi, Cdh19, Rnase4, Shh, Mier3,
Dcx, Ar, Usp37, Lhfpl2, Tbc1d8b, Katnal1

Study: GSE136158
